Organism: Homo sapiens
Source: CM4AI KOLF21J CRISPRi Gene Perturbation Atlas, Harmonizome

Up-regulated genes (247):
ACER3 ACKR5 ADAM12 ADAM23 ADAM8 ADAT3 ADM5 ANAPC7 ANKRD61 AP3M1 ARHGEF38 ARL14EPL ASB14 ASB5 ASMT ASXL1 ATXN3 AVPR1A B3GNT8 BFSP1 BIRC7 BNIP3 BRDT BRINP2 BSX
BTN1A1 C17orf58 C1orf87 C22orf31 C7orf33 CAMK1G CARD18 CARNS1 CASQ1 CCN5 CD160 CD300LF CDC123 CDHR4 CDK20 CEBPA CELF4 CFAP43 CFAP47 CFAP73 CHRD CHRND CHST3 COG3 COPG1
CPB2 CPLANE2 CPO CSNK2A2IP CXCL6 CXorf58 CYP26C1 DAPL1 DAW1 DDTL DHX58 DMBX1 DNAAF19 DNAAF6 DNTTIP2 DPP3 DRICH1 DUOX2 DZIP1 E2F5 EHF EIF4ENIF1 ELOVL5 EMCN EPO
ERAP2 FAM167B FAM194C FAM237A FCRL5 FKBP9 FXYD2 FZD3 GABRB1 GADL1 GARIN1A GATA1 GIMAP8 GJA5 GJB2 GLCE GLOD5 GLUD2 GPR179 GPR50 GPR52 GPX2 GSTT2B GUCY1A1 GUCY2F
GZMM H2BW2 H4C14 HBA2 HCRT HES2 HNRNPDL HSPB9 IGFBP5 IL1R1 IMP4 IP6K3 IRAG2 IRX1 IRX5 ISL2 ITPKA JMJD8 KCNAB3 KCNJ15 KREMEN2 KRT18 KRTAP5-5 LARS2 LHB
LIME1 LOC124902694 LOC124903233 LRRD1 LRRIQ4 LTB4R2 LY6K LYVE1 LYZL6 MATK MBLAC1 MCM10 MGAM2 MIA MITD1 MLX MORN5 MUC13 MYH15 MYLK2 NACA2 NAPRT NCAPG NFE2 NOS2
NPIPB8 OR4D9 OR52H1 OR52P1 ORC2 OTOA OTOS OVOL1 OVOL3 PADI4 PARP15 PCDHB7 PEX11A PFDN6 PIP PNMA8C POTEI POTEJ PPBP PPDPFL PPFIA2 PPP1R14C PPP3CA PPP4C PROM1
PROZ PRPSAP1 PRR35 PRSS54 PSME3IP1 PTH2R PTP4A1 PVRIG RAD51AP2 RAPSN RGS21 RGS22 RGS9BP RRM2B RWDD2A S100A1 SAG SAMD11 SBSN SCPPPQ1 SDR9C7 SEC14L6 SERPINE3 SGCZ SH3BGRL3
SHROOM3 SIGLEC15 SIX5 SLC22A8 SLC26A9 SLC28A3 SLC38A3 SLC38A8 SMIM22 SMTNL1 SOSTDC1 SPATA31H1 SPP2 SQOR SSH3 STAP1 SULT1A3 SV2C SYN2 SYNE3 TAF9B TEX48 TLR1 TM4SF19 TMEM119
TMEM132C TMEM229A TMEM255A TSPAN16 TSPAN8 TUBA3D UBALD1 UCN UNC45B UPK3A USP48 VAX2 VEGFB VN1R2 VSTM2L WFDC10A ZC3H11C ZNF526 ZNF556 ZNF611 ZNF735 ZNF835

Silenced gene: ISOC1
